# Gm15850 Gm15851 Synthetic Elongation GSE99400 3

Organism: Homo sapiens
Source: Enrichr library RNAseq Automatic GEO Signatures Human
Set type: genes differentially expressed between conditions of a GEO RNA-seq study

Up-regulated or higher (250):
PNPLA8, ENC1, VAV2, H2BC12, NFKBIZ, ATF3, AP000769.1, H4C15, CCDC32, NIBAN1, SPG7, GALNT2, HYCC1, TRAF1, EVC, LYN, IFIT2, HIF1AN, CCSER2, TRAFD1, H3C10, PIK3R1, PCYOX1, RAB11FIP3, ZFYVE1,
RP1-34B20.21, USP53, STAT3, MTHFR, SNX1, AHNAK, SRGN, ENDOV, NDST2, TMX4, ATOSA, TARS3, NR3C1, RAB5B, H4C14, RTL5, EFR3A, H3C15, CAPS, H2AC11, ANXA5, RRAGC, TMTC2, PAIP2B, ADI1,
TLN2, NXF1, CPLANE1, MPND, H2BC21, IER3, DAAM1, H2BC5, ELAPOR2, RALGAPA1, RNF146, TTPAL, DNAJC16, RORA, SORT1, SHOC2, PPP1R21, ANKRD33B, H2BC12L, CAPRIN2, SAT1, DGCR2, ABCA5, ZSWIM8, BTG1,
ZKSCAN2, RYBP, SLC44A1, FNBP1, TSPOAP1, TAX1BP1, TOM1L2, CD40, DLGAP4, NMT2, SECISBP2L, AACS, PUM1, FYN, MYH9, GPR155, PAPSS1, H2BC8, PLAAT4, SNX29, FAM234A, FARP2, HEXIM1, SPTAN1, FOXP4,
RP5-1187M17.10, PSME4, H1-10, H2BC9, TNFSF9, MCCC1, TRIM4, ZC3H10, CHCHD7, SESN3, H1-2, IFFO2, SDCCAG8, PEG10, APLP2, AIDA, FAM117A, TP53I3, FAM241A, TEX14, PPP1R10, TAX1BP3, CCL5, LSS, CFLAR,
IZUMO4, RUNX3, PPP1R13B, AFDN, VIM, PNMA1, LNPEP, CPNE1, DYNLL2, OFD1, CD69, CALCOCO1, VPS8, B4GALT1, SUN1, CSRNP1, RNF19B, MAP3K3, LITAF, LIPA, CSRNP2, TECPR2, ARRDC3, LTA4H, FAM13B,
ATG4B, ZNF862, SERPINI1, PKM, IFT57, PYGB, PHLPP2, TBC1D12, PPP3CA, FAM3C, PSEN2, SMAD3, CCDC82, TRAPPC6B, DPYSL3, MKNK1, SERINC3, KLF6, H2BC4, MVP, RABGAP1, ZNF267, ATXN7L3B, MT2A, DENND5A,
SEC14L1, MAPRE2, CFAP70, PRMT2, MCOLN2, GCH1, NCOA1, KIAA0319L, NPHP3, MSN, GOLGB1, EXOC6B, KRABD5, SPN, OSGIN2, H2AC6, USP11, PSAP, PIM2, DEXI, H3C14, DCXR, DPP3, EIF4EBP2, NATD1,
BAZ2A, JAK1, CBLB, FBN1, CCR7, FILIP1L, JUN, FOCAD, ZER1, THEMIS2, H2AC19, KDM1B, GSK3B, HECTD3, CALM1, TNIP1, DGKQ, NQO1, ZC3HAV1, CRTAP, H2BC18, KCNC3, GPR15, ABTB1, ALDH6A1,
KHNYN, EHD1, MCRIP1, POLR2A, H4C8, PSEN1, NDFIP1, AASDH, ATG2A, RDH10, MTM1, PINK1, VAT1, NEK9, WDTC1, IL6ST, CNP, CD82, TOX4, SPATS2, NRBP1, HGSNAT, DNAI3, GLUL, CPEB2

Down-regulated or lower (250):
ADAT2 ADSS2 AHSA1 AIMP1 ALDH1L2 ALDOA ALG8 ANAPC1 ANKRD28 ANP32B APBB1IP APEX2 APOBEC3C APOL3 ARHGAP15 ARHGDIB ARMC6 ATF4 ATG3 ATL3 ATN1 BAIAP2L1 BATF BID BUB3
BUD23 C1QBP CARM1 CASP4 CBFB CCDC43 CCDC59 CCNB2 CCNE1 CCT4 CCT5 CD19 CDK2 CENPQ CFAP97 COIL COLGALT1 COMT CORO1A CRELD2 CSF2RB CTSS CYBB CYP51A1 DAXX
DCUN1D5 DDX21 DDX39A DEAF1 DHX30 DKC1 DNAJB11 DNAJC2 EEF1AKMT2 EIF2S3 EIF5A ELAVL1 ENTREP3 ERGIC2 EXOSC9 FAH FAM78A FAM81A FBXO4 FCER2 FCRLA FERMT3 FTSJ1 GIMAP6 GMPPB
GNL3 GNPNAT1 GOT2 GPATCH4 GPI GRAP GTF2H2 GTF3C6 HAX1 HDGF HLA-DPA1 HLA-DQA1 HLA-DQB1 HLA-DRA HMGN5 HNRNPF HSH2D HSP90B1 HSPA5 HTATIP2 HYOU1 IFI44L IFITM1 IFITM2 IMP4
IRAK1 ITGA4 ITGAL IVNS1ABP JADE1 JADE2 JCHAIN KYNU LMAN1 LMNB1 LPCAT1 LYAR MAP4K1 MAZ MDFIC METAP2 METTL5 MGME1 MIOS MIS18A MLLT6 MORF4L2 MRPL18 MRPL3 MRPL34
MRPL39 MRPL4 MRPS15 MRPS18B MRPS24 MRPS5 MSH6 MTA2 MTAP MTDH MTREX MYC MZB1 MZT1 NAA25 NAA50 NAIF1 NELFCD NIPA2 NOP16 NT5DC2 NTPCR NUCB2 NUP160 NUP205
NUP62 NUP85 NUS1 PAK1IP1 PARP2 PASK PCLAF PDIA3 PDIA4 PDIA6 PHAX PHB2 PIF1 PIGK PLP2 POGLUT3 POLR3G PPARGC1B PPIB PPIF PPP1R14B PPP5C PRDX4 PRORP PSMB8
PTP4A1 PTPN22 PUM3 PUS1 RAD51D RASSF2 RASSF5 RBBP8 RBM26 RBMX RCC1 RNF145 RP11-977G19.10 RPIA RPL22L1 RPN1 RRS1 SAAL1 SASH3 SDF2L1 SDF4 SEMA4D SFXN4 SHISA5 SHMT2
SIGMAR1 SLAMF7 SLC20A1 SLC25A19 SLC39A14 SLC39A8 SLC43A3 SLC4A7 SLC7A5 SLC7A7 SMIM15 SRSF1 ST7 STT3A SYTL3 TBXAS1 TCERG1 TCTN3 TDP1 TFDP1 TKT TM7SF3 TMA16 TMC8 TMEM109
TMEM156 TMX2 TOMM40L TP53 TPGS2 TPM4 TRIM14 TRIM22 TRMT11 TSR1 TUBGCP3 TUFM TXNDC5 U2AF1 UBA7 UNC13D WDR12 WDR36 WEE1 WIPF1 WSB2 XPOT ZDHHC6 ZMIZ1 ZNF37A

Study: GSE99400
